Gene list: estradiol GSE11506 mcf7:61
Species: Homo sapiens
Database: Enrichr library MCF7 Perturbations from GEO
Study: GSE11506
Set type: genes differentially expressed in MCF7 cells after a perturbation
Resource: http://www.ncbi.nlm.nih.gov/geo/

Up-regulated or higher (341):
A1CF, ABCA6, ABHD3, ACVR1, AGR3, AGT, AJUBA, ALDOAP2, AMIGO2, ANKRD20A9P, ANKRD31, APLNR, ARHGAP36, ARHGAP5, ARL13B, ARMCX1, ASB12, ASH2L, AVPI1, B3GNT2, BIN2, BLNK, BPIFA1, BPIFA2, BRIP1,
BTN3A2, BTNL8, C1orf105, C20orf203, C2CD5, C4orf17, C5orf46, C6orf141, CA14, CALHM2, CAPN10-DT, CARD16, CBARP, CC2D2B, CCKBR, CCL11, CCL25, CD1A, CD1B, CD5L, CDK15, CEMIP2, CEP170, CETN3, CHORDC1,
CHRNA5, CHST15, CIB4, COX6A1P2, CPN2, CR1L, CXCL12, CYYR1, DCD, DDX6, DENND1C, DEPTOR, DKK1, DOK7, ELK3, ELMO1, ENOX1, ENPP7, ERLIN1, ERP27, FAM110C, FAM124B, FAM186B, FAM76B, FAM78A,
FANCL, FBXL2, FBXO43, FBXW10, FBXW11, FCGBP, FMO2, FMO6P, FOXF1, FOXF2, FPGT, FREM2, FRK, FRMD6, FXYD7, GDPD1, GLIS1, GLT1D1, GLUD1, GOLGA6L6, GPR34, GPR52, GRID1-AS1, GSTM5, GTSF1L,
GUCY1B2, H1-1, HACE1, HCK, HCN3, HDC, HERC2P3, HERC2P9, HHEX, HIVEP1, HMGCR, HMOX1, HNF1B, HOTTIP, HOXB2, HOXD8, HSF5, HSPB6, HTR1B, HTR7P1, ID1, ID2, ID2B, ID3, IFNA13,
IGFBP4, IMPA1, IRF2, IRF8, IRS1, ISL2, ITPKC, KCNA5, KHDC4, KIR3DX1, KRTAP2-1, KRTAP4-12, LAIR2, LBX2-AS1, LCE1E, LGR6, LHX3, LINC00294, LINC00520, LINC00597, LINC01142, LINC01148, LINC01599, LINC02870, LINC02871,
LNCAROD, LOC100129550, LOC100130264, LOC100130428, LOC100130700, LOC100131053, LOC100132005, LOC100133089, LOC100286909, LOC100287081, LOC100287249, LOC100288092, LOC100505478, LOC100505501, LOC100506030, LOC100506037, LOC100506047, LOC100506088, LOC100506216, LOC100506259, LOC100506348, LOC100506497, LOC100506521, LOC100506725, LOC100506858,
LOC100507194, LOC100507390, LOC100507630, LOC100507670, LOC100509639, LOC101926915, LOC101927151, LOC101927379, LOC101928476, LOC101928708, LOC101929549, LOC257396, LOC285857, LOC338963, LOC340178, LOC388820, LOC400748, LOC51145, LOC550113, LOC646482, LOC650293, LRRC25, MAN1A1, MAP10, MATCAP2,
MEIS2, MEP1B, MEX3B, MIR30C2, MKNK1-AS1, MOSPD2, MPV17L, MTPN, MYL1, MYO16, MYRFL, NANOG, NECAB1, NEURL1B, NHEJ1, NPHP3, NPY1R, OK/SW-CL.36, OLFML2A, OR1A1, OR5P2, OTC, P3H2, PAK3, PAMR1,
PANK1, PAQR8, PATE2, PDP1, PDZK1, PGLYRP4, PIK3IP1-DT, PIP5K1A, PITPNC1, PLEKHH1, POC1B, POGLUT3, PPP1R18, PRB3, PRB4, PRELID3A, PRH2, PRKG2, PRMT9, PRRG1, PRRG4, PYY2, RAB23, RAB8B, RBM4B,
RGS22, RMST, RNF149, S100PBP, SACM1L, SACS, SALL2, SAMD15, SAXO6, SCAMPER, SCG2, SCN10A, SEMA4B, SERTAD3, SFXN2, SGK3, SGPP1, SH2B3, SH2D2A, SH3PXD2A-AS1, SHPRH, SIRPB1, SLAMF6, SLC12A5, SLC14A2,
SLC22A12, SLC24A3, SLC26A8, SLC35F2, SLC6A14, SLCO1C1, SNORA71B, SNX30, SOCS5, SOD3, SP4, SPHKAP, SPMIP5, SRY, ST8SIA6-AS1, STEAP2, STON1, STRIP1, SVIL, SYTL5, TAC4, TDRG1, TENT5C, TIGAR, TIGD3,
TKTL1, TM6SF1, TMEM164, TMEM168, TMEM170B, TMEM41B, TNFRSF11B, TNKS2, TOGARAM1, TP53TG5, TRMT1L, TRPV1, TSACC, TSGA13, TTC33, TUBB4A, UCA1, UHRF2, UMAD1, USP54, VWA3A, WASF1, WDR47, XKRX, YAP1,
ZBTB11, ZBTB2, ZBTB41, ZBTB44, ZFHX4-AS1, ZHX1, ZIM2, ZNF213, ZNF22-AS1, ZNF236, ZNF260, ZNF295-AS1, ZNF418, ZNF442, ZNF687, ZNF843

Down-regulated or lower (259):
ABHD17A ABTB2 ACYP1 ADAP1 ADGRD2 AGPAT2 AKAP1 ALYREF ANKRD52 APOBEC3C AQP8 ARHGEF19 ARHGEF26 ARID5A ARPC4 ARRDC1-AS1 ASCC2 ATAD3B ATP5F1D AVP BCAS3 BDKRB2 BST2 C6orf132 CARM1
CASTOR1 CBX5 CCDC183 CCDC83 CCL2 CCN2 CCNT1 CDC25A CDC42SE1 CDH16 CERS4 CITED2 CMKLR2 CNIH2 COA8 COL16A1 CPEB4 CRIP2 CT62 CYP11B2 CYP1A1 DAGLA DBNDD1 DDX39A DDX5
DKFZP586B0319 DNAJB8 DNASE1L2 DNM1P41 DRC12 EFNB2 EGR1 EIF3G EIF4G1 EIF5A ELF1 ELF3 ELOF1 ENDOG EPR1 ERBB2 ERC2 ERCC2 ESF1 EVX1 F10 FAM110D FAM174B FGF18 FITM1
FKBP2 FLNC FMOD FOS FOXA3 FOXC1 FOXD4 FOXN1 FOXO3B FRMD6-AS1 FUOM GARS1 GHR GSG1L GTF2H3 GUCY2D GXYLT2 H2AC18 H2AC4 H2AC5P H3C8 HBQ1 HDHD5-AS1 HNRNPUL2 HSF1
IFI35 IFI6 IGHG1 IGLL3P IK IL34 ILKAP INO80E IRF3 JMJD8 KBTBD6 KCNK5 KHDC3L KMT2E-AS1 KPLCE LAD1 LBX1-AS1 LGALS2 LHB LIME1 LINC00494 LINC00623 LOC100130654 LOC100289079 LOC100289333
LOC100291393 LOC100293160 LOC100505497 LOC100506728 LOC100506848 LOC100507110 LOC100508226 LOC100508426 LOC100510626 LOC100510640 LOC151878 LOC400768 LOC440983 LOC644172 LOC728903 LTB4R2 MAD1L1 MARK2 MB21D2 MBOAT1 MCRIP2 MEFV MGC10814 MGMT MIDEAS
MIF-AS1 MIR101-1 MIR503 MRGPRX3 MT-ND6 MUC16 NACC1 NBAT1 NBEA NDUFAF6 NDUFV2 NICOL1 NKD2 NOP56 NPFFR1 NR1H2 NR2F6 NRTN NTHL1 NUDT3 OAS1 P2RY2 PCBP4 PCDHA10 PDE1B
PGF PITX1 PKDCC PKP3 PLEC PLG PMEL PODXL2 POR PRDX2 PRELID3B PRKCD PRPF31 PRR5 PRR5-ARHGAP8 PRRC2A PRRT2 RBBP8NL RFXANK RIPK3 RPL37A RPL38 RPL7AP9 RPS11 RPS6KB2
RUSC2 S100A8 S100A9 SAA3P SACK1A SAPCD2 SCNN1G SCYL1 SEMA3F SET SGPP2 SH3GL1P1 SLC16A6 SLC22A31 SLC25A10 SLC2A6 SMTNL2 SOX9 SRGAP1 SRSF5 SRSF6 SSC4D STIP1 SULT2B1 SUMF2
SUPT20H TBX2 TFAP2C TFPT THOP1 TLCD2 TMEM119 TMEM151A TMEM181 TMEM238 TOMM40 TRARG1 TRMT2A TSGA10IP TSKU TTTY14 TULP4 TWF2 TWNK USP31 VASN VASP VMP1 VWA7 WDR43
WNT7B XXYLT1 YBX1P2 YIF1B ZNF490 ZNF566 ZNF713 ZNF785 ZNF791
